Organism: Homo sapiens
Source: Enrichr library LINCS L1000 Chem Pert Consensus Sigs
Set type: genes differentially expressed after treatment with a drug or compound
Resource: https://maayanlab.cloud/sigcom-lincs/#/Download

Up-regulated or higher (245):
KLK3, LPAR6, FKBP10, PDGFRA, MT1M, KCNN2, TSPYL5, SERPINB5, TMX1, TLR4, S100A2, SERINC5, IGFBP2, CAPN2, FGFBP1, PALLD, CALCA, PKP1, GPNMB, DEGS1, IMPA1, NELL2, FOXA1, C1S, VPS28,
MGP, ALDH5A1, SPARCL1, ENTPD3, MSMB, DLK1, SCNN1A, CYC1, FAIM2, KHDRBS3, HNRNPAB, EPHB3, KLK10, INAVA, CRABP1, PID1, OLFM4, CD9, ALDH3A1, RGL1, IFI27, ALDH1A3, BPHL, KIF1A, KRT6A,
TRIM29, THBD, PXMP2, CST3, CEACAM5, MBNL1, ESRP1, MRPL12, ZNF706, MRPS28, RET, DPT, PDIA3, DNTT, SPRR1A, LCK, AP1M2, CEACAM6, DCK, ADA, DSG3, CD3D, CDH1, MATN2, LPP,
DCLK1, CD83, GSPT2, NVL, KLK8, MMP12, LRP4, KLK2, CXCL9, SERPINB1, EMP2, NDN, KRT14, NEFH, CYP4B1, CTSH, CPE, MARCKSL1, SPINT2, ACTA2, CHFR, GPX2, KIT, MMP10, NPTX2,
RAB25, ROBO1, JAG1, TNC, NEBL, STK26, SPINK1, TIMP3, SPRY2, AHNAK2, SNCG, RHCG, STEAP1, THBS4, NBL1, FERMT1, IER3, TARP, MFAP4, ADI1, GRHL2, PDGFA, TMEM176B, HNMT, MFSD1,
AOPEP, ISL1, SPRR1B, PRELP, HSD11B1, CXCL13, MAF, SPRR3, CCL4, CNTNAP2, PLCXD1, KRT15, PIR, TMEM255A, AZIN1, ADIRF, CHST2, TMPRSS2, LBH, MME, FA2H, ISLR, SELENOP, CRISPLD2, SERPINB9,
STK17A, ARMCX5, CDC20, MAB21L2, CSTA, ELF1, TSPAN8, CXCL14, SMC1A, GZMK, BHLHE41, EXT2, CD81, FABP5, FXYD6, RGCC, TMEM100, PUF60, SLC1A1, RAD23B, AK4, ADGRG2, NDRG1, ZDHHC13, SEMA5A,
MYH11, MAFB, PLEK, CANT1, CALML3, NSG1, ARPC5, LUM, HMGB2, IFRD2, GCH1, S100A14, AEBP1, PCP4, PTGER4, PTGDS, BTG2, ANXA3, CEACAM1, CHMP2B, KRT6B, FASTKD5, ACKR3, COX6C, CHMP4A,
RBP1, SERPINF1, GBP1, OLFML2A, LTB, DSC3, DSC2, CHRDL1, AOC1, ZNF185, PLEK2, NKX3-1, POU2AF1, PEG3, CLTB, LMNB1, FMOD, FRZB, FZD10, CD8A, COX7A1, CYP26B1, CPT1A, PRR7, ASCL1,
DLST, KLK6, ITM2C, CALB1, CLCA4, COMMD8, MXRA5, KRT13, LYZ, TFF3, CCL19, LAMB3, DAAM1, TMPRSS11E, KLK13, IFI16, RARRES2, ANXA6, KLK11, HNRNPM

Down-regulated or lower (241):
ABCA7, ABCA8, ADARB1, ADD3, ADGRE2, ADH5, AGRN, AHCYL1, AKR1C3, ALDH1A1, ALDH8A1, ALOX5AP, ANKRD11, ANKRD27, ANKRD36, AP3D1, AQP1, ASNS, ATF4, ATXN7, BIRC3, C3, CA2, CAMK2N1, CAPNS1,
CASP10, CAVIN2, CBS, CCND3, CD36, CD55, CDC25B, CDC34, CDR2L, CFB, CHAC1, CHEK1, CLC, CLIC3, CLU, COL4A5, CPD, CRISP3, CSNK2B, CUTA, CYBRD1, DDIT3, DDIT4, DHX40, DLX2,
DMTF1, DNAJA3, DNAJB9, DNAJC12, DNAJC4, EFNA1, EIF2AK1, EIF3I, ELP1, EMC3, EML4, FAM117A, FBXW2, FCER1A, FEZ1, FGD6, FGFR3, FOXD1, FSD1, FTH1, FXYD5, G6PD, GADD45B, GNG11, GOLGA8A,
GPI, GPR37, GRIA2, HERPUD1, HILPDA, HK2, HMG20B, HMOX1, HOMER1, HOXB2, HP, HSPA6, ID1, IER5, IFI44L, IFITM1, IFRD1, IGF2BP3, ITGAM, JMJD6, KCNJ16, KLF9, LAMB1, LDOC1, LGALS1,
LMO2, LOX, LRIG1, LRRC17, LRRC37A3, MAGEB2, MBOAT7, MET, MFAP3L, MFSD12, MICAL2, MOK, MS4A3, MT1E, MT1F, MT1G, MT1H, MT1HL1, MT1X, MT2A, MXI1, MXRA7, NAMPT, NBPF10, NDUFA3,
NETO2, NFE2, NFE2L1, NID2, NME4, NNMT, NOTCH2NLA, NPRL2, NQO2, NR4A2, NRCAM, NRGN, NUCB1, OLA1, ORC6, ORM1, OSER1, OXA1L, PAIP2B, PAX6, PDE4A, PDE8A, PDK4, PDZK1IP1, PEG10,
PER1, PGGHG, PILRB, PKP4, PLD3, PLK2, PLXNB2, PNPLA6, POLR2I, POLR2J, POLR2J2, PON2, PPOX, PRG2, PSAT1, QPRT, RBM6, REL, RELN, RFC2, RGS16, RGS2, RHOB, RNASE1, RPRD2,
RPS6KA5, RSL1D1, RSRP1, SALL1, SAT1, SCARB2, SEC14L1, SERPINE2, SEZ6L2, SGK1, SIK1, SIRT3, SLC16A6, SLC30A1, SLC35D1, SMURF2, SMYD3, SNCA, SOD2, SPINK2, SQSTM1, SRGN, SSBP2, STC1, STC2,
STUB1, SYCP2, TCIM, TFPI2, TGFB1, TGFBR2, TIMM9, TNFSF10, TNNT1, TOB2, TPD52L2, TPSAB1, TPSB2, TRIM28, TSEN34, TTC3, TUBB6, TUBD1, UCHL1, UGCG, VEGFC, VNN1, VPS72, VTCN1, WDR91,
WIPI1, YPEL5, ZEB1, ZKSCAN1, ZNF211, ZNF264, ZNF277, ZNF331, ZNF419, ZNF551, ZNF586, ZNF587, ZNF638, ZNF652, ZNF91, ZNHIT1

Gene set: Pirenperone
